Set: RNF123
Species: Homo sapiens
Database: Harmonizome dataset LINCS L1000 CMAP CRISPR Knockout Consensus Signatures
Description: ring finger protein 123. The protein encoded by this gene contains a C-terminal RING finger domain, a motif present in a variety of functionally distinct proteins and known to be involved in protein-protein and protein-DNA interactions, and an N-terminal SPRY domain. This protein displays E3 ubiquitin ligase activity toward the cyclin-dependent kinase inhibitor 1B which is also known as p27 or KIP1. [provided by RefSeq, Feb 2012] (NCBI Entrez Gene Database, 63891)
Link: https://ncbi.nlm.nih.gov/gene/63891
Set type: gene perturbation
Association: gene-gene associations by differential expression of gene A following perturbation of gene B
Measurement: gene expression by L1000 assay

Increased expression (248):
S100A9, S100A8, SYNGR3, MAP7, BASP1, PRKAR2B, TOX3, USP7, CXCL9, MNDA, SRGN, SLC15A2, NUSAP1, COLEC12, GUCY1B1, DLGAP5, DPYD, DNMT3A, HMGB3, OPN3, S100A7, CCNA2, NEFH, HLA-DQA1, TNC,
STEAP1, MAD2L1, VCAM1, PDGFRA, CHI3L1, MYB, FGL2, NID2, LTBP1, INSIG1, SDHAF3, TARDBP, HMGB2, GJA1, PLXNC1, NR2F1, IL7R, POLE2, CKS1B, DPM3, RTN3, LAPTM4B, CNN3, FASN, CX3CR1,
NCAPD3, PAK1, DCXR, RPS4Y1, TPSAB1, IPO5, PSIP1, CD300A, ITGA4, PPP3CB, CYB5A, ATP8A1, HMMR, OIP5, CBX1, RRM2, CCNB2, PAK1IP1, SELENBP1, DHCR24, TMEM47, GAL, H2AX, LBR, H2AZ1,
PSRC1, DEFA4, PIR, LAMA4, CALD1, PRPF8, ALDH3A2, PHGDH, ARHGEF12, ZWINT, CNTNAP2, PRC1, BCAT2, FERMT2, CTNND1, DPYSL2, IMPA2, RGS1, LTF, CPA3, HOXB2, CLC, ELOVL5, PMP22, RNASE1,
CD177, SAMSN1, SUB1, FCGR2B, RPA3, RANBP1, SMC4, FGFR3, CDC42EP3, MCM2, KIF20A, CAMP, ELANE, AGR2, OLR1, ENO2, MS4A6A, CFD, SERPINI1, RNASE2, UGT2B17, LYN, TEX30, CD59, TSPAN12,
DNMT3B, PGAM1, PSPH, STMN1, CCNE2, MMP12, GSAP, GET1, CTSK, ITGAM, ELP5, KCNN2, P4HA1, CENPX, CDKN3, PLEK, FCER1G, CKS2, MS4A4A, ECT2, MDFIC, GZMK, PCLAF, GUCY1A1, DCK,
DHFR, KRAS, PUF60, TMEM106C, PRF1, PAXIP1, NETO2, RCAN2, BUB1B, LOX, RNASE6, KIF1B, GINS1, BMI1, ACYP1, CD2, EIF1AY, BEX1, TFPI, SCD, CENPU, IL7, NIPSNAP2, TSPAN6, CD8A,
TYMS, THBS1, EFEMP1, GZMA, RTN1, DBF4, ALG8, SLC1A3, SMYD3, MCM5, SLAMF7, LEPR, UFL1, APOBEC3B, ENC1, NUP160, MRS2, PCK1, NUP205, TFEC, BIRC5, GPR65, CASP1, B3GNT2, ATP5MC1,
CDKN2A, AZU1, DEGS1, SEPTIN11, FOCAD, CST7, FCER1A, ITGB3BP, RACGAP1, NUP210, MCM7, PLPP3, NVL, FCGR3B, NTS, STAU2, PLEKHF2, RARRES1, CCNB1, PRKCB, HLA-DPA1, SLC37A4, SFRP4, GZMH, CRISP3,
TFAM, GTF2A2, APOC1, FEN1, TOP2A, DUT, TFF3, SAP30, SLC3A1, ABCD3, RBL2, TBC1D9, VSNL1, MCM6, MYLIP, FADS1, PAICS, ACO2, RPA1, GAS1, TIPRL, HPGD, CCDC92

Decreased expression (250):
GNAS, IFI27, ZDHHC6, HSPA1A, DKK1, MX1, IFI6, MT1X, SPINK1, TM9SF3, LAMC2, CDKN1A, IFIT1, MT1F, ISG15, SOBP, TNFSF10, TNFRSF10B, RBM34, RELB, TNIP1, IFIT3, MT1G, MMP7, LGALS3BP,
PMEPA1, MT1H, ABLIM1, ASS1, MX2, MGLL, MT1E, DNAJC12, OAS1, MT1HL1, LMO2, PROM1, GSTP1, ZMAT3, CXCL14, MXRA5, MSLN, RPS27L, CNTN1, SP110, MVP, CFB, RFTN1, IFI44L, FHL2,
LBH, OAS2, SAT1, CRYAB, TGFA, MT2A, TIMP1, BST2, OXTR, EIF5B, IFI44, ISG20, EEF1A2, TP53I3, SLC2A10, DNAJB2, MAP4K4, IGFBP5, BTG2, PLIN2, LGALS3, OAS3, S100A11, ECM1, TRIM8,
DDB2, ATP5F1E, AMIGO2, KCNJ16, BMP2, CLTB, KRT7, MGP, MT1M, ERGIC2, TMBIM1, EIF2S3, PTHLH, APOL1, UCP2, CTSE, SERPINA1, ARHGEF3, KLF6, GPX7, P4HA2, MALT1, CCND3, HMOX1, RRBP1,
PIK3C2B, EEF1D, SEMA5A, SP100, PLAAT3, LAMB3, NCAM1, EDN3, DNMBP, RETREG3, SDC4, MAP3K7CL, ATP6V0B, RPL36, SFXN3, IFITM1, IER3, TAP1, HERC6, INPP4B, OASL, MET, GPRC5A, PODXL, SMAD3,
SERPINA3, FOSB, CADM1, CXCL8, RASSF2, MKNK2, SORD, INAVA, ITIH5, DHRS2, IFIH1, ABHD4, MBD1, ITGA3, KIF3B, VNN1, PRSS21, MSX1, PLAUR, CASP2, IFIT5, MTUS1, ZBED2, NT5C2, C1S,
RRAGD, OSBPL10, RPS26, TM4SF4, HLA-B, TCN1, GAPDH, H1-0, QPRT, SSR4, ZNF91, TNFRSF21, SLC12A2, DEFB1, LINC00623, ATP9A, KRT17, TESC, AQP1, TNNC1, GRN, PPP1R15A, IFIT2, IL32, CHGB,
CYP27B1, DLK1, SLC35G2, ID1, ATF3, COL9A3, OSBPL2, NFKBIA, FAM50A, RRAGC, RRAD, EEIG1, WBP1L, LIMS1, IER2, ELOVL1, TMCC1, ITGAV, WDR45, MYBPC1, DUOX2, MYRF, SLC30A1, SERPINA5, PARP12,
HMBOX1, RBMS1, ABCA1, PDCD4, MYOF, CHST11, PABPC3, BMP7, LUM, FOXO1, PHF11, CHST3, CPS1, C3, LAMA3, SFRP1, RTP4, RNASET2, TENT5A, WWC1, POLDIP2, HERC5, XIC, SHOC2, SLCO3A1,
IRF9, TNFAIP3, IER5, JUNB, PSAP, UPK1B, COL2A1, HOMER2, FBXL12, LY6E, RIGI, BPIFA1, TRIM22, MBOAT7, GOLGB1, ARPC3, CX3CL1, GABRP, PLA2G2A, NDE1, TCIM, CEBPB, GPRC5B, GALNT6, SH3GLB1
